LJP005 MDAMB231 24H-PD-184352-0.37
Homo sapiens, Enrichr library LINCS L1000 Chem Pert

Set type: genes differentially expressed after treatment with a drug or compound
Resource: https://clue.io/

Up-regulated or higher (24):
FABP4, ADH1B, FHL1, CPS1, FGFR2, FZD7, TAGLN, FZD5, CADM1, MYH11, PEG10, ARID5B, FKBP1B, ADM, TMSB15A, MYL9, ACTA2, TUBB2A, IL1R1, VWF, ACTG2, RHOQ, TPM2, FBLN1

Down-regulated or lower (13):
- DUSP4 (dual specificity phosphatase 4)
- STX1A (syntaxin 1A)
- TCN1 (transcobalamin 1)
- EFNB2 (ephrin B2)
- TMEM176B (transmembrane protein 176B)
- SPRY4 (sprouty RTK signaling antagonist 4)
- PHLDA1 (pleckstrin homology like domain family A member 1)
- CCND1 (cyclin D1)
- SPP1 (secreted phosphoprotein 1)
- S100A7 (S100 calcium binding protein A7)
- FABP7 (fatty acid binding protein 7)
- CALML3 (calmodulin like 3)
- PI3 (peptidase inhibitor 3)
